# MRGPRF knockdown 96h A375

Organism: Homo sapiens
Source: Enrichr library L1000 Kinase and GPCR Perturbations
Set type: genes differentially expressed after knockdown, knockout, mutation or overexpression of the named gene
Resource: https://clue.io/

Up-regulated or higher (300):
CPN2, KCND2, DCAF4, COL9A1, HLX, PRSS1, BTF3, YEATS2, PNN, KLHL1, H3-4, GEMIN7, TCF25, RBM26, IFFO1, ATP6V1G2, OR2J2, ESPN, EXOSC2, FBXW7, RPL5, LOC100093698, PIK3R2, ULK2, GPR37L1,
KCNB2, VPS37C, AKT2, IL5RA, KLRC4, GCNT4, CCNK, PCDH11Y, PGAM1, ZFHX2, ZNF589, ZNF224, RSPH14, TTPAL, GPRC5D, CADPS, VIPR2, RABGAP1L, KRT35, PHF14, SEPTIN2, COX10, CCDC40, RPL23AP7, EIF2S3,
FLJ11710, ZNF480, CHD7, PDPN, RPS20, WDFY3, MRPL19, MOG, WHR1, DCAKD, MGAT4C, PTPN12, SLC25A10, TEFM, CDK4, OR7C1, NUDCD3, NMD3, PARL, ACSM1, MYO16, SAMD4A, CSN3, LOC100506469, MAST1,
PTPRN2, TRAF3IP2, DTNA, TRAF3, MYL11, VCPIP1, N4BP2L2-IT2, LOC100499177, H4C11, ZNF506, UCK2, C11orf16, KCNMB3, MMADHC, SNRPC, DOT1L, CFAP46, YTHDC1, MAML3, WDR73, NUDT3, MAPKAPK5-AS1, ALX3, FLJ42627, LOC100287483,
GARNL3, TIMM23, ZC2HC1C, TTC22, C11ORF48, MYB, UMPS, HAP1, ZNF576, AFF2, IFT56, ANAPC1, TPM3, TAF1D, ICAM3, KIAA1614, FAT1, HES2, ATP8B1, RRP1, SPTLC2, EFNA2, DUSP14, MICOS10P1, CYBA,
C6orf62, UTP6, FLRT1, EEF2, SNX29P2, TLE6, RPL15, HINFP, GEMIN6, ZNF7, RPS28, ZDHHC17, FTL, SRRT, OR1A1, IL12A, FOXO4, TNK2, TNFRSF8, SUPT20H, VSX1, LOC100272216, H2BC8, OR10H1, TNNT2,
QSER1, ALPK1, SLC25A4, NOTCH1, P2RX2, HCG4, ENGASE, MAP3K20, FCGR1A, TSC22D4, NAT9, GPR3, ZNF696, PABPC4, NOP16, HS1BP3, MARCO, BCCIP, FUT2, ANKFY1, KLHL25, CYP2D6, PYHIN1, RNASEH2B, ARK2N,
RPS4X, ISL1, H2BC14, WNT1, ZNF135, ARAP2, RPS13, PTCD1, CCNJ, ZPR1, GPR75, SMOX, MTRF1L, PRO2964, MLXIP, LRP1B, SDHB, ACSBG1, POU3F3, CCDC30, PHLPP1, SAFB, ZNF574, NCOA3, SUGP1,
TNRC6B, TRMT1, CEP290, ZNF343, BCL2, KCNA6, TAF1A, DLGAP2, RPL28, CDH15, QRSL1, YY2, ZNF16, SAT1, CD22, UFC1, RPS19, HYAL4, NYX, ZNF675, DRD4, MYH15, METTL5, POM121, RAB11FIP1,
LRRTM4, RANBP6, MAGEB4, RRS1, ATAD3A, RAPSN, CLUH, MED17, TXNL1, RPS23, SNU13, LINS1, P2RX5, MLNR, GLRB, SFSWAP, HRC, ZNF292, TRAF2, URB1, ZNF222, ANKMY1, PODNL1, SLC7A11, NCBP2,
MYL1, SEC11A, TRAP1, ZNF143, ZNF79, MGAT3, ORC2, PRKRIP1, GSPT1, RPL10A, OBSCN, HCG9, ADD2, NCAM1, MGAT5, PPAN, ZXDB, KIF1C, RBMX2, SLITRK2, S100A5, HOXA7, GADD45B, TNNI1, UNC5C,
IFNW1, MTF1, SETD4, RTCA, RRP8, CYRIB, B3GALT2, UTP14A, NAV3, ITGAM, CRKL, TWNK, GPER1, GPR12, RPL39, RRP9, NPDC1, PRPF18, AKAP8, MASP2, KPNA1, TUB, MOSPD2, VRTN, UBE2N

Down-regulated or lower (300):
ABCA2, ACE, ACOX2, ADA2, ADAM10, ADAMTS7, ADCY10, ADCY6, AHCYL2, ALDH3A2, ALKBH4, AMELY, AMOT, ANO10, AP1B1, APOBEC3G, APPBP2, ARB2A, ARHGAP32, ARNT, ARSA, ARSB, ASIC2, ATP13A2, ATP2B3,
B3GALT5, B3GAT3, BABAM2, BAP1, BICRAL, BIRC5, BLVRA, BPY2, BRCA2, BTBD2, C1orf159, C1orf174, CA7, CACNA1E, CACNG1, CACNG4, CAMK1, CASD1, CCDC92, CD248, CD300C, CD3G, CDC42, CDCA8, CDH8,
CDK5RAP2, CENPB, CEP112, CETN3, CFAP410, CFH, CKAP2, CLCC1, CLCN1, CLIP3, CLOCK, CLSTN1, COL19A1, COMMD8, COPB2, CSRP1, CYLC1, CYLC2, CYP19A1, DHPS, DNM1, DRD3, DSG2, ECHDC3, EDEM1,
ELAVL4, EMC3, ERMAP, ESRRB, ETV5, FAABTP, FAM186A, FBXO9, FGF3, FGF7, FKBP3, FLT3LG, FOXE3, G3BP2, GABPB1, GABRA6, GABRQ, GAGE3, GAPVD1, GARRE1, GET1, GLP1R, GNPDA1, GOLGA2P5, GPC1,
GPD2, GPR137, GPR21, GRIN2B, GSK3A, GSTT4, GUSBP11, HAND2-AS1, HEATR1, HERC3, HEXA-AS1, HFE, HLA-C, HNF4A, HOXD13, HSBP1, HSD17B11, HSD17B4, HSP90B1, HTR6, HTR7P1, IFIH1, IGHV5-78, IL12B, IL12RB1,
IL22, IL25, IL27RA, IL4, ILK, IPO9, IQSEC2, ITGB3BP, JPH3, KIRREL1, KLF3, KLRG1, KRT32, KRT83, LHX5, LILRA1, LIME1, LLPH, LMAN2, LPAL2, LRRC14, LRRN2, LYVE1, MAN1A2, MAN1B1,
MAP1LC3C, MAP3K12, MCPH1, MDFIC, MED21, METTL18, MIR600HG, MLH1, MMP11, MOGS, MPHOSPH9, MTMR4, MXD3, N4BP2L1, NABP2, NAGA, NCAPG2, NCBP1, NCKIPSD, NDST2, NDUFA7, NDUFAF5, NECAB3, NEDD8, NELL1,
NOL10, NR1H2, NRP2, NRSN2, NSL1, OCEL1, OGG1, OR2F1, OR3A1, OSMR, OTULINL, PARVB, PATJ, PAX3, PBOV1, PCNT, PCYOX1, PCYT1B, PDHA2, PDHB, PEX19, PF4V1, PHF1, PHLPP2, PIMREG,
PIN1P1, PLK1, POLD3, PPL, PPP2R3C, PPP4R2, PRDM11, PRDX6, PRKACG, PRKN, PRKY, PRL, PSMB4, PTH, PXMP4, RAB4A, RABL3, RARG, RBMY2FP, REEP5, RFC1, RFC5, RGS16, RHOG, RNF19B,
RNF2, RPL13P5, RPL32, RPLP1, RPP30, RPS27, SAC3D1, SC5D, SCNN1D, SEMA4F, SEMG2, SETD1A, SH2B1, SHANK1, SKP1, SLC16A10, SLC17A4, SLC22A14, SLC28A2, SLC33A1, SLC37A4, SLC39A2, SLC49A3, SLC4A2, SLC5A4,
SLC6A2, SLC6A8, SLC8A2, SLC9A7, SNTA1, SORBS3, SORT1, SPDL1, SREBF1, SRY, SSH1, SYT11, TACSTD2, TADA3, TBC1D10B, TBXAS1, TECR, TGFB1, TMEM109, TMEM123, TMEM14A, TMEM214, TNF, TNFRSF10D, TNFRSF25,
TPD52L1, TPI1, TPRA1, TPSAB1, TRIM5, TRIM62, TRMO, TRMT2B, TUBD1, UBE2I, UBE2L6, UBR7, UNC45A, UQCR10, USP1, VPS13A, VPS28, WNT6, WWTR1, XKR8, ZBTB22, ZNF154, ZNF41, ZNF471, ZNF580
